Organism: Homo sapiens
Source: BioGRID ORCS
Library: Brunello (human) (CRISPRn, knockout, Cas9)
Format: Pool, positive and negative selection
Genes scored: 18884
Analysis: MaGeCK
Hit criterion: Score.2 (FDR) < 0.05 OR Score.4 (FDR) < 0.05
Study: Manzano M (2018), PMID 30111820

Hits (878):
MTREX, SNRNP25, CCND2, RPL6, ARMC7, HSPA5, RPL19, MAT2A, RPS15, RPS27, KIF11, ALAS1, PSMB4, PSMG3, RPS24, RPL8, SNRPD2, FAU, RPS18, PRMT5, RPL18, HMGCS1, RPS15A, BTF3, WASHC1,
DDX54, RPS6, ZPR1, PSMA5, RPL27, TRRAP, RPL23A, MTHFD1, XPO5, ALDOA, RANGAP1, PWP2, RPL31, DTYMK, WDR18, RPL7, PRMT1, RPL17, EIF6, GFM1, SNRPF, TWNK, RPS20, PRIM1, RPL3,
SMU1, SRSF1, SPDYE6, HNRNPC, AP2M1, RPL35A, PHF5A, PPP4C, RPS11, ATP6V0E1, ITPK1, RPS4X, XPO1, LUC7L3, NDUFA1, CCT7, PTCD3, MRPS12, CDT1, POLR2L, PCNA, CYC1, HARS1, FBL, PSMB7,
MRPS16, IPO13, TEDC1, TUT1, DHFR, BUB3, WDR77, NSF, EXOSC4, SSU72, COPB1, SMG5, RAN, RPL17-C18orf32, SF3A1, VCP, RPS10, TAF6L, SNRNP35, SMC1A, HAUS4, RPS12, VPS52, PSMC4, RPS16,
RPL37, SRP14, EIF4E, PMPCB, EIF2S3, MRPL17, NDUFB7, RPL4, EIF2B5, GINS2, GNL3, SRSF2, PRPF3, TUBB, HSCB, MED8, PRELID1, RPS3A, TAF1C, THOC6, SBDS, TUFM, ZCRB1, NCBP1, DDX51,
ATP5F1A, COPA, GNL3L, DIS3, AK2, DDX10, PPAT, CSTF3, GPN1, PSMD14, RFC2, THOC2, RPS13, TIMM10, SS18L2, KPNB1, HSPA9, RPLP0, NSA2, PRPF19, RPUSD4, SSRP1, ISY1, PELP1, STRAP,
CARS1, ZNF407, CDK1, RBMX, LARS2, RPS19, SFPQ, TRMT112, EIF2B3, RUVBL1, PSMA4, NHP2, LSM2, PSMB1, ATP6V1A, CENATAC, AFG2A, AQR, SNRPD3, SARS2, PCBP1, ORC6, RPS17, SFSWAP, ATP6V0C,
NDUFV1, PGD, XPNPEP3, EIF3E, SRP54, MRPL40, YARS2, RAD51C, GTPBP4, PGS1, EMC6, HUWE1, POLE2, CIAO1, MFN2, MTG1, DHX30, KARS1, GTF2H1, TOP2A, ATP6V1D, BIRC5, CIAO3, EARS2, PLK1,
IPPK, NLE1, DHX9, FCF1, UQCRC1, TERF2, DPH3, ERH, RAD1, GPN2, RFC3, MED11, LSM12, PSMD4, ANAPC11, DBR1, LRRC37A, ZNF217, MED10, NUTF2, POP7, MCM3, PHAX, CHD4, DDX23,
NDUFS1, REXO2, PSMB2, IRF4, RACK1, RFC5, HSPD1, PTPMT1, NAPA, SAMM50, RPP21, UBA1, RPS8, ASH2L, HAPLN2, UQCRC2, LRR1, CKAP5, PLRG1, RPL13, ATIC, EIF3I, EXOSC6, RPL10, TTC27,
ATP6V0B, SUPT4H1, HNRNPK, PSMB5, ELAVL1, PPCS, NMD3, CCDC28A-AS1, TUBG1, DUT, PES1, DNA2, PIM2, YRDC, BCL2L2-PABPN1, PSMA6, ERCC3, TBCE, NIP7, PGAM1, RPS26, DOHH, NELFCD, LSM11, RPUSD3,
AHCY, LSM4, RPS23, EFTUD2, BUD31, NOP56, MARCHF5, GART, PSMA7, RCC1L, RPS3, AIRIM, EEF1A1, SACM1L, UROD, RSL1D1, NSL1, TTI1, SPDYE2B, ZCCHC8, NFYA, COG3, CENPO, XRCC6, PMPCA,
POLE, PSMB8, UBAP2L, NOC4L, RRM1, SNRPG, RNPC3, MYBBP1A, STX4, CENPK, EXOSC2, METTL3, RPL10A, ABCE1, CENPI, NFS1, UTP20, PSMC2, PSMD7, RPL34, JTB, RPL15, SMC2, MRPS7, PSMG1,
MOCS3, RPL30, VMA21, MARS2, MAK16, NOP16, PSMC6, YKT6, ACTL6A, NUS1, GTF3C4, GTF3C3, POLR2A, NUDT4, ACTR2, RPL26, PAFAH1B1, NCAPD3, MCM7, SKP2, NUDT21, POLR1H, CCT6A, MRPL41, NXF1,
SUPT5H, TCP1, RPA1, RRP12, ERCC2, SOD2, SRBD1, FANCA, TELO2, ILF2, MCAT, MRPL57, UBL5, PHB1, EXOSC5, AP2S1, RPTOR, RPF2, TACC3, POLR1C, ELAC2, DIMT1, NOL9, LDLR, RAD51,
PRIM2, CDC45, IMP4, RPS5, COPS3, MRPL34, MRPS23, WDR46, FPGS, RPS10-NUDT3, SNW1, BCS1L, SF3B5, DDX59, MED14, METAP2, NDUFB4, OXA1L, RPS2, GOLGA6L6, RRP9, CTR9, TUBA1B, SPOUT1, NUP155,
RBM17, EIF1AX, NEDD8, RPS27A, ZC3H8, RPL7A, RBBP4, ZBTB7B, ESPL1, RBM39, PRELID3B, SLC7A6OS, RBFA, SPDL1, RPL36AL, CAPZB, WDHD1, CHEK1, WEE1, PFDN2, PTBP1, CDC37, ELOB, MTERF4, COPE,
CENPM, UXT, CT47A5, TBCC, PRPF38A, TAF6, RAD9A, DHX15, POLR1D, BRF1, RPL18A, CDC7, NAA10, THOC5, POLR1A, ANAPC1, VPS16, HNRNPH1, EXOSC8, TRAPPC11, ISG20L2, UQCRB, POTEJ, STARD7, QRSL1,
QARS1, U2SURP, RPL36, DLST, GTF2H4, ECT2, FSAF1, WDR44, TPR, GARS1, GAPDH, DDX55, LYRM4, POLR3A, PRC1, OGT, NEDD1, UTP15, URB1, MRPS18A, POLR2K, H3-3A, TRMT5, NOP14, NOL10,
ATP1A1, SKP1, DDX46, HINFP, DDX20, SEC61B, XRCC5, POP1, COPG1, CENPL, ABCF1, NCAPD2, TRAPPC1, MTCH2, METTL16, SYS1, FARS2, PRPF38B, MRPL15, U2AF1, RBM22, UBA2, ATP5F1E, SNF8, RNF20,
VMP1, EXOSC9, SMG1, AARS1, DAP3, CDC5L, RTCB, GOLGA6L1, ATP6V1B2, ZNF236, DKC1, NKAP, MED12, PGM3, ALG2, GNPNAT1, SGF29, CTDP1, TMX2, MCM5, URI1, ACTR10, RPL21, RPP25L, CCT5,
CDC73, ALG1, SRSF3, ARPC4, PHB2, CLP1, RPS14, MRPS22, AURKAIP1, EIF2B4, PPP6C, GLRX5, NMT1, CRLS1, GINS4, CNOT3, CEP85, MRPS25, TANGO6, COX17, TRIM49D2, FECH, ATP7A, SRF, SPDYE2,
LSM5, CLTC, ATP6AP1, SDAD1, CDK6, RRN3, NDUFS5, DNAJC17, RTEL1, DNM2, CHCHD1, HUS1, AKIRIN2, UTP3, RPP30, CFAP298, EEF2, MYC, WDR25, PSMD6, DNLZ, POLR2F, RPL12, PDCD2, YARS1,
SUPT16H, GRB2, EIF4A3, TEX10, LTO1, MARS1, PSMB6, HMGCR, SEC13, RABGGTA, CYCS, SHQ1, TAF7, SMC3, SDE2, GTF2H3, POLR2G, NOL8, SEC23B, PNPT1, IMP3, CRCP, CLPX, MCMBP, PDRG1,
DHX33, RBM19, SLC25A22, TIMELESS, INTS1, MRPS18C, AURKB, RSL24D1, CDCA8, HAUS7, SMARCA5, MAU2, ILF3, CTNNBL1, VARS1, NUP153, PPP1R10, SF3B1, CPSF4, TSC2, EMG1, IARS2, MYH9, TRAIP, ATP5ME,
DARS1, NOL12, LIPT2, TSR2, NDUFS8, NDUFA8, WDR5, HARS2, POLR2D, SEM1, CCNH, CCT2, RRP7A, ECD, MYBL2, RPS28, MRPS26, AK6, NUP214, NDUFA11, BRIX1, TOP3A, DAD1, RNGTT, TRIM73,
NAA50, SMC4, TRAPPC4, DONSON, TUBGCP2, EIF5, UBA52, TUBGCP3, NDUFS2, TOMM40, INTS14, PGK1, CFL1, ALG13, LRPPRC, CGB8, NCAPG, SF3B3, INTS5, PSMA3, COPS6, ELL, MRPS21, THAP11, SNIP1,
KIF23, CDK12, SNRNP40, PSMD12, MCRS1, GET3, EP300, MRM3, TMEM127, EIF3A, NDUFA2, HSPE1, INTS15, LRRC37A3, DDX3X, SRP19, SRSF7, GFPT1, VPS51, CMTR1, ADAR, GTF2A2, RBM25, MRPL51, SUPV3L1,
DDX5, PSMD3, WDR73, RPA2, ENO1, ZC3H13, H2AC13, NARS1, EIF4G1, AGAP4, SF3B2, ALG11, TRUB2, MRPS14, SNRPA1, GUK1, PAICS, MCM2, METAP1, COX15, SLC25A19, NUP43, LIN52, KTI12, NUP85,
SEH1L, DDOST, MRPL12, SUPT6H, ATP1B3, GEMIN4, OR7E24, SNRPD1, DDX39A, SMNDC1, PISD, NUP88, RBBP5, EIF3CL, CENPT, FAM25G, EIF2S2, ATP5F1D, COG4, DCAF1, SPDYE3, IL6ST, CDAN1, EIF3B, INTS11,
SETD1A, DDX56, KDSR, RPL32, AFG2B, ANKRD49, MRPL43, CHURC1-FNTB, UTP23, RARS1, TSFM, INCENP, CPSF6, PRPF4, COPZ1, MFAP1, TRIAP1, NSMCE3, DHX37, WDR74, POLD2, SF1, RPL27A, SPC24, MMS22L,
SNRPE, RPL37A, C1QBP, MRPL52, MRPL38, RPL5, WDR3, FOXRED1, RPSA, ISCA2, SRP9, GEMIN8, DDX28, UQCR10, CRNKL1, LIPT1, RMP64, GALNT13-AS1, ST20-MTHFS, VPS25, UBA3, CAB39, PSMC1, YAE1, COQ2,
DPAGT1, WDR43, UTP18, TRAPPC5, MED30, BARD1, NOB1, NOP10, RCC1, NPIPA2, TBL1XR1, EMC7, MRPL53, MGA, CDC50A, XRCC3, MAPK3, TRIM43, ZNHIT2, RPP38, WDR36, TOP1, ATP6V1E1, EIF3C, RUVBL2,
TOMM20, ATXN2L, FDX2, NUP133, COASY, RACGAP1, MED21, CHMP4B, MTPAP, POLR3K, CCAR1, PAXBP1, PSMD8, RAD21, GEMIN6, PSMD2, NFYC, ARCN1, MED22, METTL14, PNKP, MRPS18B, DCTN5, DHPS, LSM8,
TXNRD1, WDR7, MRPL13, IGBP1, VPS13D, RFK, PDCD5, MRPL18, UBE2K, DNTTIP1, GTPBP10, NUF2, ALAD, RPLP2, MRPL44, RPAIN, FTSJ3, FAAP100, HNRNPA1, CLNS1A, ATP6V1H, RBX1, RCL1, ZMAT2, WDR33,
INTS3, COX18, C8orf48

Screen: Cell-essential and growth restrictive genes in BCBL-1
Genes with a significant Mageck neg score are cell essential in the BCBL-1 cell line|Genes with a significant Mageck pos score are growth restrictive in the BCBL-1 cell line
Cells: BCBL-1 (Primary Effusion Lymphoma Cell Line)
Setup: Timecourse, 14 Days
Phenotype: cell proliferation
